# Lonafarnib_CHP-212

Organism: Homo sapiens
Source: Harmonizome dataset Tahoe Therapeutics Tahoe 100M Perturbation Atlas
Set type: drug perturbation
Association: gene-drug perturbation associations by differential expression of gene following drug perturbation
Measurement: gene expression by RNA-seq

Lonafarnib perturbation in CHP-212 cell line (Tahoe Therapeutics)

Increased expression (100):
- IGF2 (insulin like growth factor 2)
- TLE4 (TLE family member 4, transcriptional corepressor)
- MEIS2 (Meis homeobox 2)
- EEF2 (eukaryotic translation elongation factor 2)
- PABPC1 (poly(A) binding protein cytoplasmic 1)
- TRIO (trio Rho guanine nucleotide exchange factor)
- RPS6 (ribosomal protein S6)
- RPS12 (ribosomal protein S12)
- HSP90AB1 (heat shock protein 90 alpha family class B member 1)
- TPST1 (tyrosylprotein sulfotransferase 1)
- RACK1 (receptor for activated C kinase 1)
- FMN1 (formin 1)
- RPL37A (ribosomal protein L37a)
- TCF7L2 (transcription factor 7 like 2)
- B2M (beta-2-microglobulin)
- TOP2A (DNA topoisomerase II alpha)
- GAPDH (glyceraldehyde-3-phosphate dehydrogenase)
- RPS27A (ribosomal protein S27a)
- SLIT2 (slit guidance ligand 2)
- SRRM2 (serine/arginine repetitive matrix 2)
- ADAMTS9 (ADAM metallopeptidase with thrombospondin type 1 motif 9)
- KLHL13 (kelch like family member 13)
- PCBP2 (poly(rC) binding protein 2)
- NFAT5 (nuclear factor of activated T cells 5)
- SPARC (secreted protein acidic and cysteine rich)
- RPL35A (ribosomal protein L35a)
- MAN1A1 (mannosidase alpha class 1A member 1)
- PRRC2C (proline rich coiled-coil 2C)
- SMAD3 (SMAD family member 3)
- LRBA (LPS responsive beige-like anchor protein)
- MYCN (MYCN proto-oncogene, bHLH transcription factor)
- GLCCI1 (glucocorticoid induced 1)
- PTPRK (protein tyrosine phosphatase receptor type K)
- RPS25 (ribosomal protein S25)
- ADAR (adenosine deaminase RNA specific)
- BPTF (bromodomain PHD finger transcription factor)
- FTH1 (ferritin heavy chain 1)
- AOPEP (aminopeptidase O (putative))
- COX16 (cytochrome c oxidase assembly factor COX16)
- MBNL1 (muscleblind like splicing regulator 1)
- RPL13A (ribosomal protein L13a)
- SOS1 (SOS Ras/Rac guanine nucleotide exchange factor 1)
- PELO (pelota mRNA surveillance and ribosome rescue factor)
- AHNAK (AHNAK nucleoprotein)
- RPS3 (ribosomal protein S3)
- TPT1 (tumor protein, translationally-controlled 1)
- VMP1 (vacuole membrane protein 1)
- STAT1 (signal transducer and activator of transcription 1)
- APLP2 (amyloid beta precursor like protein 2)
- ANXA2 (annexin A2)
- FLNA (filamin A)
- ZNF292 (zinc finger protein 292)
- FERMT2 (FERM domain containing kindlin 2)
- RPL26 (ribosomal protein L26)
- TRPS1 (transcriptional repressor GATA binding 1)
- NPM1 (nucleophosmin 1)
- RPS8 (ribosomal protein S8)
- PTPRD (protein tyrosine phosphatase receptor type D)
- BRD4 (bromodomain containing 4)
- BICD1 (BICD cargo adaptor 1)
- TCF12 (transcription factor 12)
- RPL9 (ribosomal protein L9)
- TPR (translocated promoter region, nuclear basket protein)
- DCAF7 (DDB1 and CUL4 associated factor 7)
- HNRNPA2B1 (heterogeneous nuclear ribonucleoprotein A2/B1)
- NR4A3 (nuclear receptor subfamily 4 group A member 3)
- FXR1 (FMR1 autosomal homolog 1)
- SF3B1 (splicing factor 3b subunit 1)
- CDH10 (cadherin 10)
- LUC7L3 (LUC7 like 3 pre-mRNA splicing factor)
- DSCAM (DS cell adhesion molecule)
- ITGA1 (integrin subunit alpha 1)
- COL1A1 (collagen type I alpha 1 chain)
- LGR5 (leucine rich repeat containing G protein-coupled receptor 5)
- ADGRG6 (adhesion G protein-coupled receptor G6)
- RPS2 (ribosomal protein S2)
- HNRNPA1 (heterogeneous nuclear ribonucleoprotein A1)
- KLF6 (KLF transcription factor 6)
- SON (SON DNA and RNA binding protein)
- KAT6A (lysine acetyltransferase 6A)
- IMMP2L (inner mitochondrial membrane peptidase subunit 2)
- MYH9 (myosin heavy chain 9)
- NRIP1 (nuclear receptor interacting protein 1)
- EEF1A1 (eukaryotic translation elongation factor 1 alpha 1)
- BNIP3 (BCL2 interacting protein 3)
- ITPRID2 (ITPR interacting domain containing 2)
- FUS (FUS DNA/RNA binding protein)
- SLC6A6 (solute carrier family 6 member 6)
- CCNL1 (cyclin L1)
- RPL19 (ribosomal protein L19)
- PDE10A (phosphodiesterase 10A)
- RPS13 (ribosomal protein S13)
- POTEF (POTE ankyrin domain family member F)
- RPL5 (ribosomal protein L5)
- SET (SET nuclear proto-oncogene)
- YBX1 (Y-box binding protein 1)
- CUL3 (cullin 3)
- CTNNB1 (catenin beta 1)
- RBM25 (RNA binding motif protein 25)
- RPL36 (ribosomal protein L36)

Decreased expression (100):
DDX1, PTMA, AKAP12, VCL, LSAMP, VIM, TIMP3, HSPA5, LINGO2, MEF2A, GULP1, B3GALT1, MSI2, GPC6, PNRC1, NALF1, ATRNL1, SCD, SLC8A1, GPC5, DTNA, RHOBTB3, CNTN4, PITPNC1, TANC2,
HMGA2, NPR2, CDH13, PSD3, RAI14, HSP90B1, KCNQ5, ADARB1, IGFBP5, MORF4L1, PRKCA, RPL31, MAML2, ZBTB20, P4HB, IER3, SCG2, ACBD3, SAMD5, IGFBP3, LDHA, PARD3, FN1, TMSB10, CUX1,
ST6GALNAC3, IRF2BP2, ZC3H11A, PFKFB4, CFDP1, ATM, ARCN1, SYT1, CA12, MORF4L2, CD55, SMURF2, HIP1, RBMX, IQGAP1, CANX, UACA, PDZRN3, BMPR2, WDFY2, HSPA13, MON2, OXR1, SH3KBP1, SRP54,
LMAN1, CPNE8, RANBP17, RASSF8, IGFBP4, PPFIA1, SETD5, SEC31A, NRG1, UBR5, NAV2, PRKG1, UNC5C, LCORL, SSBP2, HM13, RAD21, SLC38A2, RBFOX2, XPR1, BRWD3, NBEA, PLCB4, CACNA1C, COL18A1
